Organism: Homo sapiens
Source: Enrichr library LINCS L1000 Chem Pert
Set type: genes differentially expressed after treatment with a drug or compound
Resource: https://clue.io/

Up-regulated or higher (38):
ACAA2, APOA1, APOC4, ASGR2, BNIP3, BNIP3L, C5, CASP1, CCKAR, CCND2, CNOT3, CNOT8, CRBN, DDX28, DHRS2, DICER1, DMWD, FLJ42627, FOXC2, HFE, HIC2, HTR5A, HUNK, IFI44L, KDM4A,
KIF18B, MYO10, NR4A2, OGDH, PHC1, PPFIBP2, PRDM5, PTMA, SMC3, SYNRG, TOX4, ZNF821, ZNF83

Down-regulated or lower (57):
- FERMT2 (FERM domain containing kindlin 2)
- EFCAB11 (EF-hand calcium binding domain 11)
- ERN1 (endoplasmic reticulum to nucleus signaling 1)
- BECN1 (beclin 1)
- ACOT7 (acyl-CoA thioesterase 7)
- FAM222B (family with sequence similarity 222 member B)
- COL19A1 (collagen type XIX alpha 1 chain)
- ARPP19 (cAMP regulated phosphoprotein 19)
- GRK3 (G protein-coupled receptor kinase 3)
- AICDA (activation induced cytidine deaminase)
- NPC1 (NPC intracellular cholesterol transporter 1)
- CPNE6 (copine 6)
- BLVRA (biliverdin reductase A)
- DNTTIP2 (deoxynucleotidyltransferase terminal interacting protein 2)
- EHD1 (EH domain containing 1)
- DTNA (dystrobrevin alpha)
- NALF2 (NALCN channel auxiliary factor 2)
- ATF6 (activating transcription factor 6)
- APEX1 (apurinic/apyrimidinic endodeoxyribonuclease 1)
- RECK (reversion inducing cysteine rich protein with kazal motifs)
- CDC14B (cell division cycle 14B)
- BABAM2 (BRISC and BRCA1 A complex member 2)
- KLHDC8A (kelch domain containing 8A)
- ACTB (actin beta)
- HESX1 (HESX homeobox 1)
- HROB (homologous recombination factor with OB-fold)
- FOXG1 (forkhead box G1)
- MAMLD1 (mastermind like domain containing 1)
- OXCT1 (3-oxoacid CoA-transferase 1)
- TERF2IP (TERF2 interacting protein)
- ARRB2 (arrestin beta 2)
- BCL7A (BAF chromatin remodeling complex subunit BCL7A)
- CHIC2 (cysteine rich hydrophobic domain 2)
- CA14 (carbonic anhydrase 14)
- SNHG20 (small nucleolar RNA host gene 20)
- DAXX (death domain associated protein)
- PGM5 (phosphoglucomutase 5)
- GOLPH3L (golgi phosphoprotein 3 like)
- BNC2 (basonuclin zinc finger protein 2)
- SATB1 (SATB homeobox 1)
- HDGFL3 (HDGF like 3)
- BAD (BCL2 associated agonist of cell death)
- AAK1 (AP2 associated kinase 1)
- BMP7 (bone morphogenetic protein 7)
- CAPNS1 (calpain small subunit 1)
- BAIAP2 (BAR/IMD domain containing adaptor protein 2)
- MAP3K4 (mitogen-activated protein kinase kinase kinase 4)
- LSM14A (LSM14A mRNA processing body assembly factor)
- DSP (desmoplakin)
- ARL3 (ARF like GTPase 3)
- ADAMTS2 (ADAM metallopeptidase with thrombospondin type 1 motif 2)
- SOX11 (SRY-box transcription factor 11)
- GNPDA1 (glucosamine-6-phosphate deaminase 1)
- TP53 (tumor protein p53)
- BEND5 (BEN domain containing 5)
- ATXN7L1 (ataxin 7 like 1)
- PKLR (pyruvate kinase L/R)

Gene list: CPC006 SW948 6H-bml-259-80.0
